# Idarubicin (hydrochloride)_BT-474

Organism: Homo sapiens
Source: Harmonizome dataset Tahoe Therapeutics Tahoe 100M Perturbation Atlas
Set type: drug perturbation
Association: gene-drug perturbation associations by differential expression of gene following drug perturbation
Measurement: gene expression by RNA-seq

Idarubicin (hydrochloride) perturbation in BT-474 cell line (Tahoe Therapeutics)

Increased expression (100):
FTH1, TCN1, HSPA5, RPS2, HSP90AA1, SRCIN1, EXT1, ARL6IP1, PRRC2B, SET, HSPA8, ERBB2, HSP90AB1, PARP14, RPS6, YBX1, DUSP16, TPM3, PNN, NRIP1, EPAS1, GPHN, RPL4, PABPC1, DSPP,
DOCK5, NPM1, EEF1A1, FNDC3B, YWHAB, NTN4, PRPF40A, EPHA4, ST3GAL1, CLTC, EIF4G1, TAX1BP1, RPL13A, PRRC2C, STAT1, WNK1, SMYD3, FNDC3A, SLFN5, BAZ1A, NRP1, MBD4, CALM2, RSL1D1, ASAP1,
OAS3, GNAS, TFF1, TUBA1B, HSPD1, SKA2, MED13L, TXNRD1, ASCC3, MLEC, SMC4, IGF2, ATP2B1, KIF5B, CTNNB1, SMAD3, RND3, HNRNPA1, SYAP1, HIPK2, RBBP6, TOP2A, YBX3, CANX, PTMA,
HMGN2, PLCB1, SOX9, PPP1R15A, ELL2, CXCL3, MT2A, TTC17, LHFPL2, SEPTIN9, CCT3, STS, RPS12, IFIT3, MDK, MYO10, FGB, MYO1B, TMSB4X, POLR2A, RPS17, FARS2, RPS19, NAP1L1, IFIT2

Decreased expression (100):
- ZMYND8 (zinc finger MYND-type containing 8)
- HMGCS1 (3-hydroxy-3-methylglutaryl-CoA synthase 1)
- ACSS2 (acyl-CoA synthetase short chain family member 2)
- ACACA (acetyl-CoA carboxylase alpha)
- SCD (stearoyl-CoA desaturase)
- LASP1 (LIM and SH3 protein 1)
- FBXL20 (F-box and leucine rich repeat protein 20)
- VMP1 (vacuole membrane protein 1)
- ASPH (aspartate beta-hydroxylase)
- FADS2 (fatty acid desaturase 2)
- NDRG1 (N-myc downstream regulated 1)
- TMSB10 (thymosin beta 10)
- NAALADL2 (N-acetylated alpha-linked acidic dipeptidase like 2)
- INPP4B (inositol polyphosphate-4-phosphatase type II B)
- DDX5 (DEAD-box helicase 5)
- TRPC4AP (transient receptor potential cation channel subfamily C member 4 associated protein)
- POTEF (POTE ankyrin domain family member F)
- TMEM123 (transmembrane protein 123)
- PGK1 (phosphoglycerate kinase 1)
- PSMD3 (proteasome 26S subunit, non-ATPase 3)
- RAB22A (RAB22A, member RAS oncogene family)
- JMJD1C (jumonji domain containing 1C)
- UBE2H (ubiquitin conjugating enzyme E2 H)
- PBX1 (PBX homeobox 1)
- RPL23 (ribosomal protein L23)
- ZNF652 (zinc finger protein 652)
- RAB6A (RAB6A, member RAS oncogene family)
- DNAH14 (dynein axonemal heavy chain 14)
- LDHA (lactate dehydrogenase A)
- INSIG1 (insulin induced gene 1)
- ITCH (itchy E3 ubiquitin protein ligase)
- MCL1 (MCL1 apoptosis regulator, BCL2 family member)
- GRB7 (growth factor receptor bound protein 7)
- TOM1L1 (target of myb1 like 1 membrane trafficking protein)
- ZBTB20 (zinc finger and BTB domain containing 20)
- ESYT2 (extended synaptotagmin 2)
- EHMT1 (euchromatic histone lysine methyltransferase 1)
- CATSPERB (catsper channel auxiliary subunit beta)
- DST (dystonin)
- KRT19 (keratin 19)
- BCAS1 (brain enriched myelin associated protein 1)
- TRPS1 (transcriptional repressor GATA binding 1)
- LMNA (lamin A/C)
- ACBD3 (acyl-CoA binding domain containing 3)
- FASN (fatty acid synthase)
- KDM5B (lysine demethylase 5B)
- LPP (LIM domain containing preferred translocation partner in lipoma)
- RARRES1 (retinoic acid receptor responder 1)
- LUC7L3 (LUC7 like 3 pre-mRNA splicing factor)
- TBL1X (transducin beta like 1 X-linked)
- P4HB (prolyl 4-hydroxylase subunit beta)
- IL1RAPL2 (interleukin 1 receptor accessory protein like 2)
- ANKRD12 (ankyrin repeat domain 12)
- SREBF2 (sterol regulatory element binding transcription factor 2)
- TP53INP2 (tumor protein p53 inducible nuclear protein 2)
- PTPRN2 (protein tyrosine phosphatase receptor type N2)
- KIF16B (kinesin family member 16B)
- RIMS2 (regulating synaptic membrane exocytosis 2)
- FDFT1 (farnesyl-diphosphate farnesyltransferase 1)
- ARHGAP12 (Rho GTPase activating protein 12)
- KRT8 (keratin 8)
- CCNI (cyclin I)
- CEP250 (centrosomal protein 250)
- DENND1B (DENN domain containing 1B)
- AKAP13 (A-kinase anchoring protein 13)
- MYL12A (myosin light chain 12A)
- MIPOL1 (mirror-image polydactyly 1)
- CCSER1 (coiled-coil serine rich protein 1)
- MIEN1 (migration and invasion enhancer 1)
- SRPK2 (SRSF protein kinase 2)
- TMEM41B (transmembrane protein 41B)
- PTPRK (protein tyrosine phosphatase receptor type K)
- RESF1 (retroelement silencing factor 1)
- MYO5B (myosin VB)
- MSMO1 (methylsterol monooxygenase 1)
- CD164 (CD164 molecule)
- IDI1 (isopentenyl-diphosphate delta isomerase 1)
- ARHGEF38 (Rho guanine nucleotide exchange factor 38)
- YPEL2 (yippee like 2)
- BRWD1 (bromodomain and WD repeat domain containing 1)
- CYP51A1 (cytochrome P450 family 51 subfamily A member 1)
- PKM (pyruvate kinase M1/2)
- KLC1 (kinesin light chain 1)
- SQLE (squalene epoxidase)
- PDXDC1 (pyridoxal dependent decarboxylase domain containing 1)
- FDPS (farnesyl diphosphate synthase)
- AHCTF1 (AT-hook containing transcription factor 1)
- ESRP1 (epithelial splicing regulatory protein 1)
- WASF2 (WASP family member 2)
- TMEM135 (transmembrane protein 135)
- KRT7 (keratin 7)
- GRB10 (growth factor receptor bound protein 10)
- PTPN13 (protein tyrosine phosphatase non-receptor type 13)
- ANKRD36C (ankyrin repeat domain 36C)
- SHANK2 (SH3 and multiple ankyrin repeat domains 2)
- TAOK3 (TAO kinase 3)
- COPA (coat protein complex I subunit alpha)
- SRGAP1 (SLIT-ROBO Rho GTPase activating protein 1)
- S100P (S100 calcium binding protein P)
- LRBA (LPS responsive beige-like anchor protein)
